Gene list: CPC006 SKMEL28 6H-bjm-ctd2-9-10.0
Species: Homo sapiens
Database: Enrichr library LINCS L1000 Chem Pert
Set type: genes differentially expressed after treatment with a drug or compound
Resource: https://clue.io/

Up-regulated or higher (103):
ABCA5, ABCA6, AGL, ALDH1A2, AMDHD2, AOX1, APMAP, AQP1, ARID5B, ARMH3, ATP5F1D, ATXN10, AURKA, BMP3, C11orf71, CALHM2, CALU, CARMIL1, CCDC59, CD44, CDC14B, CHD8, CLCNKB, CLIP1, COPS7B,
COPS8, COPZ2, CPD, CPNE6, CPOX, DCAF11, DICER1, DPY19L2P2, DSG2, DTNA, EHMT1, ENPP1, EPHA3, EXO5, FAM149B1, FGA, GJB3, GOLGA2, GTF2E2, H2BC8, HAVCR1, HLA-DRA, HOMER2, HSP90B1, HUNK,
HUS1, IGFBP1, IGHM, IL22RA1, INHBE, ITCH, ITGA2B, ITGA4, ITGBL1, ITPR1, KCND3, KCNK15, KIF17, KRIT1, LAIR2, LDLRAP1, LEPR, LHCGR, MYCBP2, NCAPD2, NEUROD6, NOS3, NOTCH1, NOX4, NPAS2,
NPM1, NPM3, NPTN, NR0B2, NRF1, NTRK2, OAT, OGFRL1, OR7A5, PGAM1, PGGT1B, PPCDC, PRDM16, PRPF18, PSORS1C2, PTPN21, PTPRC, RAB11FIP2, REEP5, STK38, TBC1D1, TCP10L3, TNFRSF11B, TNK2, TRAM2,
UCP3, UTP14A, ZNF148

Down-regulated or lower (59):
- PVRIG (PVR related immunoglobulin domain containing)
- CAPRIN1 (cell cycle associated protein 1)
- LYRM1 (LYR motif containing 1)
- GP2 (glycoprotein 2)
- ARL6IP4 (ARF like GTPase 6 interacting protein 4)
- STAT5B (signal transducer and activator of transcription 5B)
- TNFRSF21 (TNF receptor superfamily member 21)
- BAG3 (BAG cochaperone 3)
- CLEC1B (C-type lectin domain family 1 member B)
- PLEKHH3 (pleckstrin homology, MyTH4 and FERM domain containing H3)
- TSPAN4 (tetraspanin 4)
- CREBBP (CREB binding lysine acetyltransferase)
- TSPAN3 (tetraspanin 3)
- ADCY9 (adenylate cyclase 9)
- EGFR (epidermal growth factor receptor)
- ZNF83 (zinc finger protein 83)
- CACNB1 (calcium voltage-gated channel auxiliary subunit beta 1)
- ATAT1 (alpha tubulin acetyltransferase 1)
- CD55 (CD55 molecule (Cromer blood group))
- CMKLR1 (chemerin chemokine-like receptor 1)
- CD69 (CD69 molecule)
- CUL3 (cullin 3)
- PCM1 (pericentriolar material 1)
- CEACAM5 (CEA cell adhesion molecule 5)
- ARPP19 (cAMP regulated phosphoprotein 19)
- CTNND1 (catenin delta 1)
- DYNC2LI1 (dynein cytoplasmic 2 light intermediate chain 1)
- ATP5MG (ATP synthase membrane subunit g)
- CLEC4A (C-type lectin domain family 4 member A)
- CYP3A43 (cytochrome P450 family 3 subfamily A member 43)
- BHMT2 (betaine--homocysteine S-methyltransferase 2)
- BRCA2 (BRCA2 DNA repair associated)
- ADAMTS2 (ADAM metallopeptidase with thrombospondin type 1 motif 2)
- FAM53B (family with sequence similarity 53 member B)
- ASAP3 (ArfGAP with SH3 domain, ankyrin repeat and PH domain 3)
- GNA11 (G protein subunit alpha 11)
- BIRC3 (baculoviral IAP repeat containing 3)
- CCL19 (C-C motif chemokine ligand 19)
- DAXX (death domain associated protein)
- DLG1 (discs large MAGUK scaffold protein 1)
- HESX1 (HESX homeobox 1)
- BCAT1 (branched chain amino acid transaminase 1)
- ABCA2 (ATP binding cassette subfamily A member 2)
- IFNA2 (interferon alpha 2)
- ACSL5 (acyl-CoA synthetase long chain family member 5)
- PYCR1 (pyrroline-5-carboxylate reductase 1)
- CYP2A7 (cytochrome P450 family 2 subfamily A member 7)
- RAB27A (RAB27A, member RAS oncogene family)
- BLOC1S1 (biogenesis of lysosomal organelles complex 1 subunit 1)
- ALDH9A1 (aldehyde dehydrogenase 9 family member A1)
- CEP85 (centrosomal protein 85)
- ALDOA (aldolase, fructose-bisphosphate A)
- ASGR2 (asialoglycoprotein receptor 2)
- TFDP1 (transcription factor Dp-1)
- CAPNS1 (calpain small subunit 1)
- BABAM2 (BRISC and BRCA1 A complex member 2)
- APOC4 (apolipoprotein C4)
- ALDH6A1 (aldehyde dehydrogenase 6 family member A1)
- ZNF821 (zinc finger protein 821)
